# A_CA_04_2009_7dayMOI-10^6_None_GSE37569

Organism: Homo sapiens
Source: Harmonizome dataset GEO Signatures of Differentially Expressed Genes for Viral Infections
Set type: virus perturbation
Association: gene-virus associations by differential expression of gene following viral infection
Measurement: gene expression by microarray

Increased expression (300):
ADGRG7, RFC3, CLSPN, UTP3, PSMB1, TICRR, SH2D5, TMEM167A, KATNB1, ZAP70, SLC29A3, CYB561D2, CPSF4L, ESF1, DDX21, BCL2L13, GLIPR1, SLFN12L, STING1, PMM2, TMEM127, CFB, CST7, LMAN1, NSD2,
MAP3K14, CEP97, SAP30BP, FAM107B, GNS, B4GALNT1, LACC1, CCDC25, NAGLU, TRIM14, KIF18B, UCK2, PABPC4, CPNE7, MAJIN, LMNB1, ERI1, PSMD4, CSTB, NDC80, DRD4, DCP2, TBX22, CACNA1F, GCNT1,
MCM6, NEB, H2AC14, CWH43, PIN4, UFM1, TAF1C, ALPI, SCFD2, PSMD14, FKBP1B, THEMIS, ISCA2, MASTL, RRM1, CENPO, GNG2, HELB, CXCR3, CDH8, KMT5A, VSX1, IL2RA, XAF1, PDCD2L,
NOSIP, CREG2, CCNYL1, PTPN11, MCM5, H2AC1, INCENP, CARS1, PGF, TROAP, RNASEH2A, PPP1R18, WDR46, ERFE, IFI16, NPLOC4, SRA1, CARHSP1, TLR2, IFIT3, NASP, GTF2F2, LITAF, RNF180, UQCRQ,
FOSL2, DDX3Y, C1QBP, HNRNPUL1, PCYT1B, MYD88, ADGRD1, SOX30, DTNBP1, SHC4, CXCL16, MRPL43, MRPL32, LIMK2, ATAD2, DCTPP1, GLRA1, ZWINT, UBE2C, ALK, EXOSC6, IL7R, PGLYRP2, VPS33A, PLCL2,
STAG3, WDHD1, AGBL4, SBNO2, ODAPH, BID, SAAL1, COX5A, NAA10, BLVRA, SH2D2A, TENM1, ARL14EP, VIPAS39, PLK1, CKAP4, UBASH3A, MYBL2, SLC35B4, GABRA2, IL2RB, SLC25A40, C1QB, PIGX, ESPL1,
TDO2, NUP62, SHMT1, DTL, CNNM4, AHCY, SLC39A14, DEF6, LSM4, TRIM6, LCK, SDCBP2, EPO, WDR62, KRTAP24-1, CD72, ALKBH4, CNDP2, SLC35B1, MS4A6A, SALL3, OR8A1, PRIM1, NOL10, CTSW,
LRP8, EPS8, THYN1, NDUFA3, SMYD2, AEN, OAS1, CENPE, NUP85, RNF157, CALHM4, CDK1, LRR1, SHMT2, ALDH16A1, NUDT17, LEPROTL1, GOLT1B, ZBTB25, TNFRSF9, NEK6, H3C3, NCAPG, OR52L1, C8orf74,
CHRNA9, MRPL46, HINT3, OAS3, USP42, GBGT1, BRF2, DRP2, AGAP2, DOCK5, GFM2, MPZL3, RAD18, STIP1, TMEM37, PPP1R14B, NUS1, GPHB5, LGALS3BP, CENPM, ABCC2, SAP30, RPUSD1, ITGAV, MORC1,
CHRNA7, MRPL51, CFAP97D1, SLA2, CTLA4, STIL, RIOK3, PSAPL1, PSMA2, RPS26, GART, KNL1, CATSPER1, SCARB2, LSM11, THUMPD3, MCM9, NUSAP1, POLE, NOP14, CAPN12, KARS1, IL20RB, BIN3, CENPH,
RINL, DSCAM, MRPL42, GTPBP4, TUBB2A, WDFY1, TRH, ERAP1, GIMAP1-GIMAP5, PRR11, NLRC3, THOC6, TBL2, EFHD2, DNAJC25, PLCZ1, TOP2A, LCN12, SYT8, GPR160, HROB, APOL2, CHCHD4, IKZF2, MS4A7,
SORCS1, FGF16, FLNC, TP63, RAB3B, GOSR2, H1-3, SPAG5, FKBP6, APBB1IP, CIT, VMP1, EIF6, SCGN, PSME2, COMTD1, ACSBG1, NUDT19, NUBP2, ZNF384, ASTN2, DNAJC16, CMTM4, COMMD4, NMI

Decreased expression (300):
SYNM, PCMTD2, FNIP1, TCP11L2, CLK1, SH2B1, GLB1L3, ITM2B, MMUT, STRADB, RO60, TBATA, AMOT, RPRD2, ZCCHC7, ALDH4A1, JAK1, GLT8D2, MAF1, PURG, PLCXD3, TSLP, ZNF266, MAP3K4, RTKN2,
SPICE1, SWT1, EHD4, PPM1B, TRIL, CNPY1, GPSM1, CCDC83, BCHE, SLC5A12, PLEKHA5, CNTN1, RNF11, RORB, KLHL8, STXBP4, NUAK1, VLDLR, LMBR1, VPS28, MYF5, ADGRG6, IRS1, CDC23, NCALD,
ZER1, ABHD18, SNX33, ZFP36L1, ABHD14B, SLC25A27, WDR53, TCAF1, LDAF1, MECOM, ANKZF1, PHACTR2, AKAP7, RNF146, KIFC2, DIPK2A, GAPVD1, PHIP, TLN2, ULK1, UBE2B, GSTM1, TTC23, SEPTIN4, CWF19L2,
C1QTNF12, PLA2R1, NFIA, CDC14B, SOX11, WNT10B, LRRN3, DOCK4, ZNF267, TMEM132B, ACSS1, SMO, IPMK, PNPLA8, RGS9, POR, PPID, INSR, HOXA2, ZNF426, C2CD2, MANEA, SIRT5, CSPP1, LIMD1,
TBC1D30, RTN1, FBXO21, SP9, CFAP206, STRBP, KIAA0586, FXYD7, ACAD9, TMEM207, OXR1, NDUFA13, ALG14, PITX2, TXNDC16, TMEM38A, TMCC3, THRB, PCM1, CPNE3, DACH1, KCNS3, RSPH14, RWDD3, PRTG,
ADGRE5, LUC7L3, KIAA1217, ZNF23, OLFML2A, ACRBP, KIAA1328, BBOF1, CHRM3, WDR13, KRR1, ARHGAP20, FMO5, RABGAP1L, TRPC1, ITPR1, PPP2R3A, IMP3, CLPX, MAP3K2, EPOR, SCAPER, USP40, FCHO2, SETD1A,
MPP4, PLXDC2, AVPR2, NPRL2, DIXDC1, MTX3, ZNF12, SPPL3, TMCO1, CCDC66, KLHDC2, CCDC92, ZNF385B, VANGL2, PCNX1, SBF2, CPM, DECR1, SAP18, EPB41L4A, PRKCE, RPGR, ADRB1, CEP70, CPSF6,
SGIP1, ANK1, DNAJC19, BOD1L1, IKZF5, ACOXL, FRAT1, PANK1, ZBTB10, TSLIG2, ARSA, IDH3G, IFT70A, BAHCC1, DELE1, NAP1L5, PNKD, ECM2, TAFA1, SLC25A36, C4orf33, CNTN3, PDK2, RPL10, RAX,
SH3GL2, MYL12A, ABCF3, SOD1, CFAP107, ADAM33, ARPP21, RAP2A, PDK1, FHL1, TNXB, DHX57, PLXDC1, NXNL1, STMN2, SON, FAM120B, CYBRD1, RECK, FYCO1, CLEC4G, ZMYM3, NEK9, LRRC4C, AMBN,
BMPR1A, SDC2, FEZF1, DNAJC28, SLC26A3, UNC79, PRPF6, C8orf34, HBP1, STARD9, TPCN1, GHR, ETS2, PRRC2B, CNOT10, SIAE, FXYD1, BPTF, PHKB, TIMP2, CLIP3, PRKD1, GORASP1, SEMA3E, UBQLN2,
ARHGEF15, EML1, ZNF608, ANXA11, IFT70B, UBL4B, CRABP1, GOLM2, CDH2, ZNF148, PARD3, MAPK3, TTLL3, DHRS7, GOLGA4, ITPR2, POU2F1, BBS9, PJA1, CNNM2, SLC4A5, RASSF9, RNF167, SKAP2, AHR,
KDR, COQ5, RASAL2, POLR2M, SLC1A4, BPNT1, LRRC39, NBEAL1, VSTM2A, FTO, NR2E3, ZZEF1, ZNF433, NIF3L1, ZFTA, SLC38A9, BAMBI, MKLN1, KRABD3, PRKG1, ZBTB20, LIPM, P2RY4, HOXA1, CHKB

Study: GSE37569
Link: http://www.ncbi.nlm.nih.gov/geo/query/acc.cgi?acc=GSE37569
